Organism: Homo sapiens
Source: Enrichr library LINCS L1000 Chem Pert
Set type: genes differentially expressed after treatment with a drug or compound
Resource: https://clue.io/

Up-regulated or higher (39):
APPBP2, EML3, CLN3, CEP97, ADCY9, KAT7, METTL4, APOA1, SYNGR3, CDHR1, PRY, RAB27A, ALDOB, DTL, ABCA1, CD4, ERLIN1, RITA1, PTPN22, IL17RC, KHDRBS3, AKAP9, ZNF586, CORO1A, CTBP2,
ANK1, LYRM1, IGHM, NOTCH1, BCR, NAXD, AMT, PTK2B, SKIC2, ALDH3A1, CAPRIN1, AMZ2, PPIA, HSPH1

Down-regulated or lower (10):
- APOBEC3A (apolipoprotein B mRNA editing enzyme catalytic subunit 3A)
- ASPN (asporin)
- ATP6V0E1 (ATPase H+ transporting V0 subunit e1)
- COMMD8 (COMM domain containing 8)
- COPB2 (coat protein complex I subunit beta 2)
- EZR (ezrin)
- LEPR (leptin receptor)
- P2RY2 (purinergic receptor P2Y2)
- PLCB3 (phospholipase C beta 3)
- PRKG1 (protein kinase cGMP-dependent 1)

Set: CPC010 VCAP 6H-8-{[2-oxo-2-(1-pyrrolidinyl)ethyl]thio}quinoline-10.0
